# Milrinone

Organism: Homo sapiens
Source: Harmonizome dataset DeepCoverMOA Drug Mechanisms of Action
Set type: drug perturbation
Association: gene-small molecule associations by differential expression of gene following small molecule perturbation
Measurement: protein expression by mass spectrometry

A member of the class of bipyridines that is 2-pyridone which is substituted at positions 3, 5, and 6 by cyano, pyrid-4-yl, and methyl groups, respectively. It is used (particularly intravenously, as the lactate) for the short-term management of severe heart failure. (Chemical Entities of Biological Interest Ontology, CHEBI_50693)

High expression (100):
KLHL23, ADAM22, TRIM23, LRRFIP1, ESAM, ZNF567, ELAPOR2, NEO1, AKAP6, MUC16, TMEM64, LRRK2, E2F2, CEP63, PKM, TTLL4, ASAP3, RETREG1, DENND2B, ABCA13, PSMC1, OSBPL7, PLK4, COX10, CR2,
ANTKMT, NAP1L1, USP45, KLHL21, DCUN1D4, ARAP2, EMILIN2, EPB41L4B, SLC35A3, MYLK, PIP5K1C, LSM8, SDC1, AGRN, CKM, SEL1L3, BCL3, UNC5B, HEXD, MNT, XTBD1, SLC75A1, MCTS2, FOXRED2, EMC10,
BOLA3, SNX8, TMEM106B, IFIH1, ZNF121, RELT, ELF4, ARSB, VPS26B, PDCL3, SLC7A2, CDKN3, TRMT13, MARK1, ODC1, BPTF, POMGNT1, SRD5A3, ARF4, FARP1, WWC2, ITGB1, GSTA1, METTL26, S100PBP,
MT-ND1, ADAM15, TADA2B, ALDH8A1, HACD3, PAAF1, SEMA6B, IFT122, SGMS1, ANXA6, PISD, PTPN18, OGG1, RETREG3, ASCC1, MT-ATP6, DDX46, FEM1A, RPS9, HOXB7, SELENBP1, PPARD, FKRP, PPP2R5A, BTBD1

Low expression (100):
- MPV17L2 (MPV17 mitochondrial inner membrane protein like 2)
- TBX3 (T-box transcription factor 3)
- GPR161 (G protein-coupled receptor 161)
- TMSB10 (thymosin beta 10)
- COL1A1 (collagen type I alpha 1 chain)
- TGFB1I1 (transforming growth factor beta 1 induced transcript 1)
- LSM5 (LSM5 homolog, U6 small nuclear RNA and mRNA degradation associated)
- ERC2 (ELKS/RAB6-interacting/CAST family member 2)
- FZD3 (frizzled class receptor 3)
- RAB36 (RAB36, member RAS oncogene family)
- CCAR2 (cell cycle and apoptosis regulator 2)
- GALNT14 (polypeptide N-acetylgalactosaminyltransferase 14)
- VCF1 (VCP nuclear cofactor family member 1)
- ADIRF (adipogenesis regulatory factor)
- KIF16B (kinesin family member 16B)
- SEPTIN7 (septin 7)
- TACSTD2 (tumor associated calcium signal transducer 2)
- ARHGAP23 (Rho GTPase activating protein 23)
- G2E3 (G2/M-phase specific E3 ubiquitin protein ligase)
- EIF3C (eukaryotic translation initiation factor 3 subunit C)
- KDSR (3-ketodihydrosphingosine reductase)
- ABCC9 (ATP binding cassette subfamily C member 9)
- FGFBP1 (fibroblast growth factor binding protein 1)
- UQCRH (ubiquinol-cytochrome c reductase hinge protein)
- SMARCC2 (SWI/SNF related BAF chromatin remodeling complex subunit C2)
- ATP6V1F (ATPase H+ transporting V1 subunit F)
- TRIM35 (tripartite motif containing 35)
- TIMM8A (translocase of inner mitochondrial membrane 8A)
- SS18 (SS18 subunit of BAF chromatin remodeling complex)
- TANGO2 (transport and golgi organization 2 homolog)
- POLQ (DNA polymerase theta)
- ZNF581 (zinc finger protein 581)
- MYZAP (myocardial zonula adherens protein)
- YAE1 (YAE1 maturation factor of ABCE1)
- CNTNAP3 (contactin associated protein family member 3)
- H2BC26 (H2B clustered histone 26)
- NPDC1 (neural proliferation, differentiation and control 1)
- HOMEZ (homeobox and leucine zipper encoding)
- INPP5E (inositol polyphosphate-5-phosphatase E)
- ACTMAP (actin maturation protease)
- LDHD (lactate dehydrogenase D)
- NFKBIE (NFKB inhibitor epsilon)
- POLR2M (RNA polymerase II subunit M)
- SEZ6L2 (seizure related 6 homolog like 2)
- RNF130 (ring finger protein 130)
- ACTB (actin beta)
- STEAP2 (STEAP2 metalloreductase)
- MDK (midkine)
- HMBOX1 (homeobox containing 1)
- PPP1R11 (protein phosphatase 1 regulatory inhibitor subunit 11)
- TDG (thymine DNA glycosylase)
- FYRD1 (FYRN and FYRC domains INO80 complex interactor 1)
- HBA1 (hemoglobin subunit alpha 1)
- MINDY4 (MINDY lysine 48 deubiquitinase 4)
- PSAP (prosaposin)
- DPY19L4 (dpy-19 like 4)
- MYBPC1 (myosin binding protein C1)
- RPAP2 (RNA polymerase II associated protein 2)
- PFDN1 (prefoldin subunit 1)
- RGS3 (regulator of G protein signaling 3)
- UBXN8 (UBX domain protein 8)
- MYCBP (MYC binding protein)
- CLN8 (CLN8 transmembrane ER and ERGIC protein)
- CLIC3 (CLIC family member 3)
- MRPL12 (mitochondrial ribosomal protein L12)
- COMMD6 (COMM domain containing 6)
- S100A11 (S100 calcium binding protein A11)
- FN1 (fibronectin 1)
- ALG1 (ALG1 chitobiosyldiphosphodolichol beta-mannosyltransferase)
- DPYSL2 (dihydropyrimidinase like 2)
- IFT70A (intraflagellar transport 70A)
- EEF1A1 (eukaryotic translation elongation factor 1 alpha 1)
- GON7 (GON7 subunit of KEOPS complex)
- RBM20 (RNA binding motif protein 20)
- PPP1R14B (protein phosphatase 1 regulatory inhibitor subunit 14B)
- RBP1 (retinol binding protein 1)
- SLC38A12 (solute carrier family 38 member 12)
- IGFBP2 (insulin like growth factor binding protein 2)
- LSM1 (LSM1 homolog, mRNA degradation associated)
- ARID5B (AT-rich interaction domain 5B)
- TAF6L (TATA-box binding protein associated factor 6 like)
- ARID3B (AT-rich interaction domain 3B)
- ZNF276 (zinc finger protein 276)
- S100A14 (S100 calcium binding protein A14)
- SLF2 (SMC5/6 complex localization factor 2)
- ZFP36L1 (ZFP36 like 1 zinc finger CCCH-type)
- GSE1 (Gse1 coiled-coil protein)
- SEC22A (SEC22 homolog A, vesicle trafficking protein)
- NABP2 (nucleic acid binding protein 2)
- VEZT (vezatin, adherens junctions transmembrane protein)
- PTMS (parathymosin)
- MPDZ (multiple PDZ domain crumbs cell polarity complex component)
- VAMP8 (vesicle associated membrane protein 8)
- ITGA7 (integrin subunit alpha 7)
- H2AC18 (H2A clustered histone 18)
- PAH (phenylalanine hydroxylase)
- SMOX (spermine oxidase)
- CA13 (carbonic anhydrase 13)
- CINP (cyclin dependent kinase 2 interacting protein)
- CRAT (carnitine O-acetyltransferase)

Link: https://pubchem.ncbi.nlm.nih.gov/compound/4197
